Organism: Homo sapiens
Source: Enrichr library LINCS L1000 Chem Pert
Set type: genes differentially expressed after treatment with a drug or compound
Resource: https://clue.io/

Up-regulated or higher (65):
- ABHD17A (abhydrolase domain containing 17A, depalmitoylase)
- ADAM11 (ADAM metallopeptidase domain 11)
- ATF4 (activating transcription factor 4)
- ATP2A3 (ATPase sarcoplasmic/endoplasmic reticulum Ca2+ transporting 3)
- AURKA (aurora kinase A)
- BABAM2 (BRISC and BRCA1 A complex member 2)
- BCAT1 (branched chain amino acid transaminase 1)
- BCL7A (BAF chromatin remodeling complex subunit BCL7A)
- BEND5 (BEN domain containing 5)
- BLNK (B cell linker)
- BLOC1S1 (biogenesis of lysosomal organelles complex 1 subunit 1)
- BSPRY (B-box and SPRY domain containing)
- C11orf71 (chromosome 11 open reading frame 71)
- CACNG4 (calcium voltage-gated channel auxiliary subunit gamma 4)
- CACNG5 (calcium voltage-gated channel auxiliary subunit gamma 5)
- CCDC59 (coiled-coil domain containing 59)
- CCDC93 (CCC complex scaffolding subunit CCDC93)
- CCNH (cyclin H)
- CD3G (CD3 gamma subunit of T-cell receptor complex)
- CD69 (CD69 molecule)
- CDC5L (cell division cycle 5 like)
- CDK19 (cyclin dependent kinase 19)
- CHKA (choline kinase alpha)
- CIB2 (calcium and integrin binding family member 2)
- CLDN7 (claudin 7)
- CNNM3 (cyclin and CBS domain divalent metal cation transport mediator 3)
- CNTNAP1 (contactin associated protein 1)
- COPZ2 (coat protein complex I subunit zeta 2)
- CPS1-IT1 (CPS1 intronic transcript 1)
- CYP1A1 (cytochrome P450 family 1 subfamily A member 1)
- CYP3A43 (cytochrome P450 family 3 subfamily A member 43)
- DDX19A (DEAD-box helicase 19A)
- DHRS12 (dehydrogenase/reductase 12)
- DICER1 (dicer 1, ribonuclease III)
- EBF2 (EBF transcription factor 2)
- EIF1AX (eukaryotic translation initiation factor 1A X-linked)
- EPS8 (EGFR pathway substrate 8, signaling adaptor)
- ETS2 (ETS proto-oncogene 2, transcription factor)
- FIP1L1 (factor interacting with PAPOLA and CPSF1)
- GLP2R (glucagon like peptide 2 receptor)
- GNAI3 (G protein subunit alpha i3)
- GPATCH8 (G-patch domain containing 8)
- GPR31 (G protein-coupled receptor 31)
- GREM2 (gremlin 2, DAN family BMP antagonist)
- GRTP1 (growth hormone regulated TBC protein 1)
- GYG2 (glycogenin 2)
- HESX1 (HESX homeobox 1)
- HSPH1 (heat shock protein family H (Hsp110) member 1)
- IFNA2 (interferon alpha 2)
- IGHM (immunoglobulin heavy constant mu)
- KDSR (3-ketodihydrosphingosine reductase)
- MELK (maternal embryonic leucine zipper kinase)
- MMP1 (matrix metallopeptidase 1)
- NXT1 (nuclear transport factor 2 like export factor 1)
- PGRMC1 (progesterone receptor membrane component 1)
- PMP22 (peripheral myelin protein 22)
- PRCP (prolylcarboxypeptidase)
- PRKAR1A (protein kinase cAMP-dependent type I regulatory subunit alpha)
- PTK2B (protein tyrosine kinase 2 beta)
- PTPRF (protein tyrosine phosphatase receptor type F)
- RAC2 (Rac family small GTPase 2)
- SPAG7 (sperm associated antigen 7)
- UBQLN2 (ubiquilin 2)
- UTP14A (UTP14A small subunit processome component)
- ZNF586 (zinc finger protein 586)

Down-regulated or lower (64):
- ANK1 (ankyrin 1)
- ATP1B1 (ATPase Na+/K+ transporting subunit beta 1)
- BICD2 (BICD cargo adaptor 2)
- BMP3 (bone morphogenetic protein 3)
- BNIP3 (BCL2 interacting protein 3)
- C1orf56 (chromosome 1 open reading frame 56)
- CD163 (CD163 molecule)
- CLN5 (CLN5 lysosomal BMP synthase)
- COPS7B (COP9 signalosome subunit 7B)
- CRTAP (cartilage associated protein)
- CXCR5 (C-X-C motif chemokine receptor 5)
- DKFZP434A062 (uncharacterized LOC26102)
- DTNA (dystrobrevin alpha)
- EIF5A (eukaryotic translation initiation factor 5A)
- ESR1 (estrogen receptor 1)
- GATA1 (GATA binding protein 1)
- GJD2 (gap junction protein delta 2)
- GOLT1B (golgi transport 1B)
- HAVCR1 (hepatitis A virus cellular receptor 1)
- HUNK (hormonally up-regulated Neu-associated kinase)
- HUS1 (HUS1 checkpoint clamp component)
- ICAM1 (intercellular adhesion molecule 1)
- IFNA14 (interferon alpha 14)
- IGHMBP2 (immunoglobulin mu DNA binding protein 2)
- IL17RC (interleukin 17 receptor C)
- IMPDH1 (inosine monophosphate dehydrogenase 1)
- INTS9 (integrator complex subunit 9)
- IPO7 (importin 7)
- ITIH4 (inter-alpha-trypsin inhibitor heavy chain 4)
- ITSN1 (intersectin 1)
- JAG2 (jagged canonical Notch ligand 2)
- KIR3DL1 (killer cell immunoglobulin like receptor, three Ig domains and long cytoplasmic tail 1)
- KLHL26 (kelch like family member 26)
- KLK13 (kallikrein related peptidase 13)
- L1CAM (L1 cell adhesion molecule)
- MARS1 (methionyl-tRNA synthetase 1)
- MFNG (MFNG O-fucosylpeptide 3-beta-N-acetylglucosaminyltransferase)
- MLNR (motilin receptor)
- NAV2 (neuron navigator 2)
- NENF (neudesin neurotrophic factor)
- NOX4 (NADPH oxidase 4)
- NR3C1 (nuclear receptor subfamily 3 group C member 1)
- NRF1 (nuclear respiratory factor 1)
- NRSN2 (neurensin 2)
- NRTN (neurturin)
- NSUN6 (NOP2/Sun RNA methyltransferase 6)
- NUP88 (nucleoporin 88)
- P2RY2 (purinergic receptor P2Y2)
- PHC1 (polyhomeotic homolog 1)
- PIGF (phosphatidylinositol glycan anchor biosynthesis class F)
- PLSCR2 (phospholipid scramblase 2)
- PPP1R14B (protein phosphatase 1 regulatory inhibitor subunit 14B)
- PRKCI (protein kinase C iota)
- PRR14 (proline rich 14)
- RAB11FIP2 (RAB11 family interacting protein 2)
- RELB (RELB proto-oncogene, NF-kB subunit)
- SLC29A1 (solute carrier family 29 member 1 (Augustine blood group))
- SPPL2B (signal peptide peptidase like 2B)
- ST8SIA2 (ST8 alpha-N-acetyl-neuraminide alpha-2,8-sialyltransferase 2)
- SYTL2 (synaptotagmin like 2)
- TCFL5 (transcription factor like 5)
- TGM2 (transglutaminase 2)
- ULK2 (unc-51 like autophagy activating kinase 2)
- XK (X-linked Kx blood group antigen, Kell and VPS13A binding protein)

Gene set: CPC013 HCC515 6H-BRD-K72451865-10.0
